# Ahr (DataSet_11_003)

Organism: Mus musculus
Source: KnockTF
Method: differential expression after knockdown or knockout of a transcription factor or cofactor; direction is not given

Most changed genes, in the source's order (200):
Cfi, Greb1, Spag6, 1700030C10Rik, Krt33b, Ptgfr, Kel, Ceacam15, Tktl1, Ttll6, Nhsl3, Trim10, F13a1, Slc4a1, Spint2, Rhd, Ang2, Spag17, Slco6c1, Gypa, Sprr2f, Ccdc39, Nek5, Gzmk, Tgfb2,
Ccl2, Calcb, Ms4a4c, 5730507C01Rik, Hoxb7, Ccdc81, 1600029O15Rik, Sprr2d, Spink5, Myo5c, Adi1, Pik3cg, Dpep3, Serpinb1b, Defb6, Tln2, B3gnt4, Camk2b, Sox13, Scd4, Scin, Ms4a4d, Sucnr1, Tex14, Rhag,
Esm1, Or6c208, Ypel2, Ak7, Ccl12, Cd207, Myh13, Fscn1, Art3, Tnni3, Lmln, E2f4, Nab2, Serpinb6c, Lysmd2, Hmx1, Ccr7, Tekt1, Snca, Or1e21, Npr1, Tnfsf4, Fbxl13, Timd4, Ca2,
Cd38, 3830403N18Rik, Tm4sf5, 1700125G22Rik, Lrrc4, Kndc1, Mgl2, Thy1, Rag1, Folr2, Lama5, Zfp184, Rsad2, Gypc, Igf2bp3, Sbp, Lipg, Or2ag2b, Ccl7, Foxj1, Smim48, 4932414N04Rik, Asb14, Gtse1, Pth,
Nat3, Lrriq1, Zmynd15, Gbp4, Rab36, Adam17, Odam, Pla2g5, Pdia2, Epas1, Tbx1, Or56b2, Dll1, Siglech, Ddx4, Gnb4, Lgals6, Ocm, Cacnb3, Ramp3, Paqr9, Icos, Cox7c, AW551984, Ins1,
Shprh, Saa3, Il4i1, Tnfsf8, Zfp532, Lpin1, Kmo, Nrbp2, Bpgm, 1700128F08Rik, Apcdd1, Tspan33, Zfp612, Gbp5, Ank3, Mov10l1, Plxnb1, Colec12, Gfi1, Prg2, Or7g28, Nnt, Cd3g, Krt85, Slc7a10,
Slamf8, Rgs17, Tnfsf12, Il17a, Efhb, 4930444F02Rik, T2, Muc5b, Tsnaxip1, Kcnh6, Steap4, Dlx2, Ldoc1, Col24a1, Tekt2, Kcnj1, Cd1d2, Usp18, Cnfn, Ddah1, Mycbpap, Msln, Hacl1, Bok, Slc7a3,
Fmr1nb, Ube2l6, Ccr1l1, Ifit2, Cfap96, Gprc6a, H2-M10.6, A1bg, Unc5b, Nkx2-9, Il2ra, Dot1l, B4galnt3, Ssb, Kcnj10, Alas2, Zmynd10, Or12e7, Itgae, Cryba1, Rrm2b, Slfn3, Tmc5, Crym, Aldh1a2
